Cell-essential genes in HuP-T3
Homo sapiens, BioGRID ORCS

To identify gene hits at an FDR < 0.05, ORCS estimated FDRs for the CERES Avana dataset using customized gold-standard positive and negative sets of genes. The custom positive set included genes essential in at least 90% of cell lines in both the CERES Avana dataset (PMID:29083409) and the 10 lines included in Bertomeu et al. (PMID:29038160). The custom negative set included genes essential in zero cell lines from one of the two datasets and in <=10% of the other dataset.

Cells: HuP-T3 (Cancer Cell Line)
Setup: Timecourse, 21 Days
Phenotype: cell proliferation
Library: Avana (CRISPRn, knockout, Cas9)
Format: Pool, negative selection
Genes scored: 17670
Analysis: CERES
Hit criterion: Score.2 (FDR) < 0.05
Study: Meyers RM (2017), PMID 29083409

Hits (2352):
PSMB3 WEE1 BUB3 RPS20 TBC1D3C PSMA3 POLR2L PSMA1 POLR1C PRPF19 CDC123 SRSF2 TXNL4A NEDD1 YARS1 SMU1 PSMA6 EIF2S1 CCT3 MAK16 DBR1 RAN MASTL PAFAH1B1 SNRNP200
DPAGT1 RPL12 EEF2 COPA SARS1 CDK1 TOP2A AIRIM RPS11 PHF5A POLR2I ANKLE2 ESPL1 RBM22 ZPR1 KIF11 MMS22L DYNLRB1 RACK1 HNRNPK ATP6V1B2 DONSON VCP SNRPD1 INTS9
PSMD14 RPL23 PCNA NCAPG SNRPF TARS1 INTS11 RPL18 GUK1 SF3A1 CDC45 GINS2 BUD31 COPS5 LYRM4 DHX8 XRCC6 ZMAT2 POLR3F PCBP1 HAUS1 MED11 SF3B5 PSMB6 KPNB1
CLNS1A PSMD7 NUP43 CENPW CDC16 SF1 DDB1 SNRPA1 SNAPC3 RRM2 PPWD1 POLR3H PSMA5 TRMT112 METTL16 CHAF1B SAP30BP CDC23 UTP4 WDR43 NUP93 FARSB POLE2 PSMB4 RPL4
RPS29 YRDC MTBP NIP7 XAB2 TBCB RPL37 LTO1 GPN1 PRPF8 HYOU1 NEDD8 COPB2 NUDT21 AARS1 CTCF PELP1 PUF60 TCP1 ATP6V1G1 SNRPB RPS9 SF3B3 SYS1 DUT
BRF2 RPS6 RNGTT POLD3 NARS1 ATP6V0C RACGAP1 EXOSC8 ATP6V1F RPA1 SF3B4 POLR2A PSMG4 CCT4 ALG11 PDCD11 LRR1 SNRPD2 KARS1 PSMA2 EIF4A1 ANAPC11 CPSF4 HSPA9 ETF1
RRM1 ALDOA XPO1 SRSF7 RUVBL1 SNAPC1 MYC TSR1 ATP1A1 TUBGCP2 SNRPE POLR2B VPS25 CRNKL1 EIF3A SBDS DTL LUC7L3 MED30 LSM2 MRPL21 CDC5L RPAIN DDX56 RFC3
NOC3L ATP6V1A COPG1 DNAJC17 PDRG1 POLR3B RSL24D1 PRC1 RPL10A TRAPPC1 CENPN GINS1 RPL24 TAF6 SNAPC5 SPOUT1 SLC39A7 RPS16 RNPC3 NUF2 UTP20 LONP1 AURKB TRNT1 SLU7
U2AF1 CLTC CHMP6 PSMD4 PSMD6 ZNHIT2 RPS25 PSMA7 SUPV3L1 CDCA8 WDR18 RCC1 WDR77 RPL9 BIRC5 INTS3 BUB1B NCBP2 SAE1 SUPT6H TOP3A COPB1 UTP15 RUVBL2 POLR3A
CHD4 PFDN6 CWC22 CDC27 TRRAP GSPT1 GEMIN5 CIAO1 SRBD1 CDC20 POLR2E NOP10 RFC2 GTF2A2 RPL7 COPS6 NHLRC2 SMC2 SUPT5H PSMB5 MCM5 HNRNPH1 SPC24 TOMM22 RPL5
MED4 CCT2 TAF5 DDX41 EMC3 RBBP5 DDX10 POLR2J COPS3 RPS15A RBM25 EIF1AD SEC13 PSMA4 EIF5 HAUS5 HDAC3 PAK1IP1 NOP56 DHDDS PSMC3 RBM8A TRAPPC3 ZBTB11 BUD23
RPL3 TRAPPC4 CCND1 RPLP0 SCAP MRPL18 TIMELESS BYSL ARMC7 ARIH1 GGPS1 ACTL6A RRP12 FBL PRELID1 DNAJC9 USP36 RPS19 DYNC1H1 MED8 RABGGTB WDR82 SRSF3 MRPL45 CDK7
CENATAC SRP54 DTYMK RPAP1 PRIM1 SMC3 ZNF830 TXN YKT6 RPS3 SNRNP70 ARL2 ACTR6 SRP14 SEC61A1 NOP58 IARS1 AFG2B CMTR1 SNU13 SNRNP25 RPL32 EIF3CL POLR3K KIN
DDX55 NAA50 ERH ORC6 POLE RPL27 THOC7 DHX15 RTCB EIF3D NOL10 LSM8 ATP6V0B TIMM10 PFDN2 PPA1 DCTN6 NMD3 DHX37 CLP1 CNOT3 CDC7 ZMAT5 TARS2 CKAP5
FCF1 RPL19 MIS18BP1 CUL1 FAU DYNC1I2 PLK1 TBC1D3H SS18L2 CHEK1 UPF1 TRAIP POLD1 NCBP1 GRPEL1 RPL11 UBE2N EARS2 BRIX1 TAF1C TFRC WDR12 MTPAP CIAO3 EIF3E
POLR2C TUT1 POP5 TAMM41 GPN2 PSMD13 YJU2 MRPL33 RAD21 RAE1 SMARCB1 RPL14 CRCP KIF18A MRPS11 POLR1B DDX49 MRPL43 ILF3 NDC80 YARS2 UQCRC2 SF3A2 HINFP RPN1
DCTN5 PRMT1 ANAPC2 IPO11 ARCN1 SNW1 UBE2M RPLP2 RPL18A SRSF11 POLR2D TICRR POLR1A NOP2 MDN1 CPSF1 NUS1 RNMT WDR74 PMF1 DDX54 URB1 GRWD1 PSMB2 RPP21
HSPA5 RPL26 SF3A3 QARS1 UBA2 ESS2 TBCC PWP2 WDR7 RPS17 TRIAP1 SNRPC RAD51D RPL7A TTK SYMPK SNRPG GTPBP4 CHERP PSMD3 XPO5 GEMIN6 EIF3M OSGEP RABGGTA
DAD1 ACTR2 XRN2 TANGO6 CHMP2A NOP14 SDE2 ADSL PPP2R1A CDT1 KIF23 RPL31 PPP4C PRPF38B ISCU MTREX TOMM40 EXOSC4 SMC4 NACA SENP6 RPL37A PRPF38A RPL8 SBNO1
RSL1D1 WBP11 CAPZB UBR4 URI1 PPP2CA RPS18 RBM39 FBXO5 SACM1L TFIP11 EPRS1 WARS1 ALG2 NLE1 CPSF2 NDUFS5 NAE1 PPP1R8 FEN1 MRPL14 ELOB DDX23 AURKA TMA16
MRPL10 CHORDC1 ESF1 MARS2 DHX33 UBTF NDUFB8 TUBB DDX47 CENPK POLR2G CUL2 PTCD3 NOL9 UBL5 INCENP MRPS21 NUP88 PKMYT1 RBM17 LETM1 GBF1 EIF3I MARS1 NELFB
NUP85 SFPQ U2AF2 SRP72 ISY1 YEATS4 MRPS7 UFD1 MVK GEMIN4 GPS1 CSE1L MCM2 RPS8 NCAPD3 MRPL15 VMP1 CDK9 NAPG CDC42 ILF2 USP5 SCFD1 PSMG2 SSU72
PRPF31 NUP133 USP8 CFAP298 RPL38 RBBP8 PNPT1 PSMG1 PRELID3B IPO7 TRAPPC11 RBM14 GINS3 PPP1R2 TNPO3 HAUS6 AP2S1 PPIL1 HARS1 CYCS ATP5ME COPS8 NVL PCID2 GNB1L
KANSL3 STX5 HNRNPL MCM7 RPP40 NPLOC4 GTF2B HNRNPM GTF2E2 RANGAP1 MTOR COG3 NFYC NRDE2 PELO TONSL PAF1 TBCD TPR NFS1 PAXBP1 ATP6V1E1 SSRP1 PCBP2 SNRNP27
SPC25 POLR2F ERCC2 SREBF1 RPA3 INTS5 COPZ1 WNK1 ECD ELP5 CARS1 CHAF1A HMGCS1 BMS1 TFAM GTF2E1 IK HAUS3 NUP205 RARS2 RPL35 HSPD1 GMPS NSA2 ACSL3
CDIPT TUBGCP4 MSTO1 RFC5 RPS13 PYROXD1 TLN1 RPL23A TUBGCP5 MRPS12 EFL1 KAT8 CFLAR ATP5F1B SDHD SEM1 TUBG1 PTPN23 RPS14 MAGOH ELL PKM MAT2A HEATR1 DDX24
CHMP5 POLR2K IMP4 TARDBP WDR75 YJU2B NIFK SMG5 RPS24 GNL2 PRMT5 NRF1 SGO1 UPF2 LSM7 PRKRA PSMC6 MIS18A CRKL MRPS23 CHCHD4 MNAT1 LRPPRC WDHD1 COPS4
ABCE1 AARS2 TWNK EIF3G POLR2H U2SURP SLC7A6OS COPE NDUFB10 NDUFA11 ANAPC4 EXOSC2 TAF8 RPF2 RMP64 PES1 LARS1 MCM4 ELP6 MMS19 SNRPD3 SLC25A3 TSG101 SF3B1 PGS1
EXOSC5 EIF3B DNM1L CFAP20 CYC1 PMPCB HARS2 UBA3 PMPCA ATP2A2 PPIL4 PABPC1 TFB2M NOC4L WDR55 KRR1 RAD51 RMI1 DSN1 GRSF1 CDC40 MRPL41 PIK3C3 SMG1 ALG1
PHB2 TUBA1C EMC1 INTS14 NMT1 SF3B2 CPSF3 UBAP1 TSEN54 ANAPC5 NOP16 AHCY CSTF1 TPX2 MTG2 POLR1E QRSL1 CDC6 NDUFAF3 TTC27 PSMD1 SARS2 MRPL53 RRS1 DDX42
NDUFB3 EIF2B3 CIAO2B SEH1L TINF2 PGD NRBP1 MRPL39 RPP30 FARS2 INTS8 PHB1 SRRM1 GRB2 TTI2 NDUFS1 PRPF6 ELAC2 EMC7 SUPT16H RPS3A BRF1 LARS2 MFAP1 NFYB
SNRNP35 HNRNPC AHCTF1 UTP3 H2BC11 POLR3D CWF19L2 MRPS26 SKIC8 NDUFA6 CCNH TAF7 RAD9A THOC1 DMAP1 GARS1 SART1 ATR MRPL12 VMA12 IPO9 DNM2 PSMD11 EIF5A FASTKD5
NAT10 GAPDH RPL17 PABPN1 AFG2A ATP6V1D CCT5 TTI1 IPO13 CENPA STX18 PSMC5 ATP6V1C1 LSM3 CLASRP UROD CSTF3 NUP107 FDXR PSMB7 IARS2 NCAPD2 ARHGEF7 SRP68 SAP18
NDUFB4 NXF1 SNRPB2 INTS7 AFG3L2 HSPE1 TOPBP1 RIOK1 GTF3A RAB6A XRCC5 MRPS6 DDOST TIMM23 SRCAP ANAPC1 EIF4A3 SYF2 USPL1 PPP6C AQR SNF8 UBE2L3 EXOSC3 UBE2I
CTDP1 RAD17 MRPS5 UQCRFS1 SNUPN PRORP NAA20 GTF3C6 DCTN2 NSMCE3 AP2M1 INTS1 NSF COA6 SMN2 TMED2 MCMBP MBTPS1 POLA2 MAD2L1 EXOSC6 TMEM258 PLK4 NPAT EBNA1BP2
NAPA GMNN ECT2 MEPCE FAF2 RPA2 NDOR1 MRPL38 ALG14 NAA35 ZCRB1 SNRNP40 MPHOSPH10 COQ7 RBM42 PCF11 MRPL16 COX7C RPS27A MCM6 RPL27A SCD CCNA2 CCDC174 PWP1
EIF2B2 RNF8 SMNDC1 MRPL57 EXOSC10 FNTB PSMB1 CMPK1 PDCD2 KRI1 RBM19 SHQ1 RPS28 MYH9 RFT1 MED6 RRP7A MRPL20 PFDN1 MED1 FMC1-LUC7L2 MRPL32 NUTF2 CTNNBL1 RPL7L1
UBE2D3 PTPA DAP3 THOC5 POLRMT SART3 NDUFB6 METTL14 VHL ARFRP1 DNAAF10 LTV1 MRPL4 WDR3 TBCA PAM16 MRPL55 ALG8 NAA15 BRCA2 ZW10 INTS15 PRPF3 RIOK2 MAD2L2
ATP5F1D RPL36 RAC1 PREB DDX51 CINP BARD1 BUD13 DPH3 FOXD4 EEF1A1 EIF3H CSNK2B DDX21 TMED7 MRPS24 THOC3 CHMP3 NUP62 H3C15 DHPS EXOSC7 SDHB MRPS35 BORA
SSBP1 COASY ATP5F1C WDR5 CREBBP PGM3 RPS12 PSMG3 SRP9 KCMF1 MED22 VMA22 RPS15 EIF2B1 NCAPH2 CEPT1 PSMC2 NDUFAF8 BRD4 POLD2 FIP1L1 PRPF40A TPI1 OIP5 VPS28
BANP VARS2 NDUFS8 RCL1 UQCRC1 NUP214 COQ4 RTF2 MRPL49 SRSF1 RBM28 GFM1 MRPS18A DOLK RBMXL1 PALB2 XRCC2 PI4KA INTS6 INTS10 TOMM20 IDH3A INTS4 AKIRIN2 MRPL28
CEBPZ PRPF4 TRMT6 DNAJC11 CCDC86 IMP3 SEC61G TSEN2 CTPS1 RPL34 DDX27 ZC3H18 MTG1 ATP5PB CACTIN EMC4 KNL1 VARS1 MED9 XRN1 RPS23 RIC1 ACTR8 GOSR2 BCS1L
SRFBP1 XRCC3 NKAPD1 YPEL5 RTRAF H2AX PHAX PPIL2 RBM48 NDUFAF4 MED20 POP1 PFDN5 SASS6 COA7 RPN2 RPP14 VPS13D TBL1XR1 ISCA2 NOP53 MRPL2 CCT8 SNIP1 MED18
MAU2 TIPIN PEX6 CPSF6 MRPL22 TUBGCP3 SIN3A DDX11 BCL2L1 LSM6 EIF4E NCAPG2 DNAJA3 MRPL13 RPL13 ELP1 WDR46 MRPS10 SEC63 ZC3H8 PSMD2 LSM5 HAUS4 CDK11A HYPK
NDUFA2 RPAP3 PSMC4 UBIAD1 ALYREF EFTUD2 CTR9 CDCA5 NUP98 CNOT1 COX5B EWSR1 FOXRED1 RPUSD4 NSRP1 RRN3 PTK2 RCC1L ORC3 SKP1 NOL6 TIMM9 NDUFA8 NDUFC2 TGS1
TTC1 TERF2 DDX5 ACIN1 GMPPB DICER1 PET117 MCM3AP ATP6V1H SUGP1 ELP3 MRPS16 LENG8 COX5A TEN1 DDX20 PDAP1 MIS12 SMG6 SFSWAP DERL2 NUP153 SRF EIF6 MED7
RPL6 EIF2B4 VPS18 PXN RBBP6 GLRX5 TOP1 MRPS25 NHP2 MRPS27 GTF3C5 COX17 NAA25 SNRNP48 NXT1 EP400 MYBBP1A PPAN CAND1 ZFC3H1 USP7 DCTN3 DARS1 CHTOP GPATCH1
SPCS3 NOL12 NSMCE1 ADAT2 MRPS9 GINS4 ERAL1 PPIE NCKAP1 VEZT WDR83 POLR3C COQ5 RNF20 EXOC3 WTAP CDC37 COG2 TMX2 ACTR10 BOP1 RPSA METTL3 EAF1 SNAPC2
NOL8 TTC4 TRAPPC8 TUBGCP6 PPP1R10 UQCRB VIRMA HMGCR CNIH4 CCNK EIF4G1 ARGLU1 NDUFS2 HNRNPU AGAP6 GEMIN7 PLRG1 COX10 RPS5 MOCS3 NDUFAF7 TBL3 PGAM1 GPN3 WWTR1
VRK1 RPS27 FARSA NCAPH ARPC4 CFL1 MED17 RGPD6 SOD1 MRPL23 CDC73 CNOT2 CCDC59 PPP4R2 BRCA1 PEX1 RPLP1 NUBP1 COX15 SDHAF2 UTP18 FOSL1 PNKP RPL15 ZRANB2
DIS3 EXOC5 THAP1 PMM2 NDUFB9 METAP2 KANSL2 NUP160 SON BCAR1 NSUN4 TAF10 TSLIG3B H2BC4 BANF1 FNTA NUDC DCLRE1B RCOR1 RFC4 ATP5F1E INTS13 SUMO2 MVD THOC6
ATP5MG HIRA MRPS22 ALG9 BCAS2 MED21 DOHH HJURP SPTSSA ORC4 NOB1 H2BC13 CCNB1 ZWINT MCM3 NELFA NPM1 CIAPIN1 MED26 LSG1 SDHC UTP23 ANKRD49 OR4F4 ZBTB35
AQP7 STRAP PNISR SPTLC1 GTF2A1 RNPS1 EFR3A NDUFB2 MRPS34 POLR1F NDUFAF5 EIF1 TPRKB EXOSC1 DCTN4 HMGB1 SPDL1 TEX10 CWF19L1 NUBPL SMC6 LSM4 CENPT SPCS2 ANKRD20A2P
UBE2G2 HGS DLD OST4 SETD1A DDX18 GALP C9orf78 ORC5 HSF1 MED28 ST20-MTHFS CENPH SLC2A1 KRABD5 TSPYL5 TPT1 DR1 GTF2H4 OSTC PPP1R7 SURF6 RPS19BP1 PSMC1 STN1
BNIP1 TRMT5 NUCLEOLIN PPP1R11 SKA3 GTF3C4 WDR33 CD2BP2 RTN4IP1 SNAPC4 COPS2 METTL17 TBCE UGP2 RBBP4 ZNG1B RINT1 COX6C TMEM242 MRPS18B TRAPPC5 WDR70 MRPL34 TIPARP CEP43
ADSS2 ZNF217 CRLS1 PEX26 SDAD1 MCRS1 GLMN FAM86B1 WAC LIG3 EIF3F ADAR TUBA1B ACO2 MRPS14 FERMT2 RRP15 TSEN34 MRPL36 EMC6 PARD6B OTOP1 MRPL46 NUP54 DHX9
VPS37A PFN1 WDR26 SF3B6 ROMO1 MED24 VPS51 NOL7 MTRF1L EEF1G BUB1 TICAM2 ASCC3 PLA2G10 NDUFB7 TSC2 CEP131 MRPL54 KAT5 GTPBP10 DDX59 TAF6L RRP1 INS MRPL17
GTF2H2C NOC2L JAZF1 AHCYL1 CDC26 UBE2H STAMBP MRPL27 NUP155 PARS2 DROSHA EMC2 PPA2 BCLAF1 PSMD12 FDX1 ACOX1 NBAS UQCRH H2BC6 USP39 IFITM3 TAF1B EXOC4 KDM8
REXO2 EIF4G2 MRPL50 BRIP1 NFYA STARD7 ZNF492 VPS33A DNAJC8 PDPK1 DPM2 FBXW11 OXSM CARS2 PPP2R3C TXNL4B POLR3E CDH1 GLE1 DHX36 TSFM MRPL37 ARPC3 TAF2 UFM1
THG1L MRTO4 TBP ISG20L2 ATL2 NDUFA9 NDUFB5 ICE1 DHX35 DBF4 ATRIP DCPS VPS36 SAMM50 LCE1C PPCDC COG4 CCT6A SPRTN TIPRL URB2 MRPL35 SLC7A5 PIK3R4 THAP11
CHCHD1 PRKRIP1 PDCL WDR25 PRDM10 NDUFAF1 SGF29 PCYT1A KTI12 MRPL40 USP37 ANLN DDX6 ELOC CARM1 MRPL24 ANAPC15 MRPS28 RBM33 GTF2H1 KLC2 EXOC7 EIF2B5 YY1 SRRM2
MRPL3 GTF3C1 PTCD1 GET1 ALG6 ATP5F1A NARS2 UQCRQ RPE GET3 MRE11 COX4I1 DARS2 SRPRA TIMM13 RPAP2 RPS2 DRAP1 PDSS2 COX6A1 HSD17B4 TEFM INO80 SRPRB MIPEP
RAD51C TRUB2 ISCA1 TADA2B GNL3 AATF RPP38 ANAPC10 MED31 YBX1 CYB5R4 MED19 CFDP1 PSME1 ZC3H11A ATP5MF ATXN7L3 AURKAIP1 LENG1 CCAR1 NUDCD3 MRM2 LIAS SDHA RNF40
MRGBP ZNF559 SKA1 POLR1H UBA52 HSCB MED29 KDM2A NSMCE4A VPS72 FAM25G MRM3 URM1 EIF3J PDCD5 KIF14 PPP1R12A CHMP7 CTU2 COX19 SLC25A26 BDP1 PSMD8 PRP4K COX14
NUMA1 MED10 POLR1G RBX1 SNAP23 CSDE1 STT3A MRPL9 TP53RK PTPN11 FAM32A PTBP1 TFB1M VPS41 TRMU ABCF1 RANBP2 MCM10 ACTR1A ALG1L1P CHMP4B DDX28 RFK OPA1 RPS7
RTTN ZNF676 ANAPC13 MRPL48 CPOX SARNP NDUFA10 ZBTB7A WAPL COG6 NUP35 GJA3 OR11H1 KMT2D SUPT4H1 HAUS8 H2BC14 LCMT1 MAEA ZNF335 HAMP ZNF207 COG7 COQ6 UQCR10
GFM2 OR7A17 REV3L SULT1E1 HMGN2 CXXC1 TELO2 GFPT1 NUP37 UTP25 UNC45A RBAK-RBAKDN NUP58 PAXIP1 ILK PDCD7 RPF1 CRIPT ERCC3 MTERF4 RTEL1 RTF1 VPS16 AAMP DDX1
ZFR TRIT1 PNO1 DDX46 RPTOR ARPC2 SNRPA PTDSS1 TRMT10C UBA6 OGDH RB1CC1 MTERF3 PMVK EEF2KMT ZNHIT3 SYVN1 RPS21 NUBP2 HSPE1-MOB4 INTS2 IFITM2 ABT1 PEX2 RSRC2
PHF12 GADD45GIP1 RPL36AL ATXN10 NDUFS3 ATF4 MRPL30 NR1H2 COX11 BAP1 BRK1 SEC16A E4F1 PDSS1 TEAD1 CHTF8 RARS1 UBA5 TADA3 KRTAP5-7 CS GABPA EIF3L TAF12 DENR
MRPS2 CDAN1 PTPN1 EIF2S2 SCO1 MSL1 SLC3A2 C19orf53 HUS1 HEMK2 NDUFS7 SRRT IPPK OR1D2 MED23 GNPNAT1 MGAT1 USF2 NOPCHAP1 GABPB1 TOP1MT SUPT20H SETDB1 EIF4B RAB7A
NR2C2AP SRSF10 RGP1 GFER RPL30 JUNB LEO1 C19orf25 ATP5PF RBIS BRAT1 MRPL58 TIMM44 NPEPPS FANCF STIL RPL28 BTF3 PNN GTF3C2 TRMT61A TSC1 CWC25 ZNF574 RIC8A
MRPS31 TXNRD1 NDUFV1 SFR1 POLG EXOC2 POT1 PPP1R15B SLC30A9 RPL41 RNF168 UTP11 HIGD2A TBC1D3B PPP1CB RNF41 TTF2 AGAP5 TIMM29 GPHRA NELFCD GTF2H3 SMC5 SETD2 NDUFA5
SRSF6 CYB5B CHKA PPP2R2A GGTLC2 COQ2 TIMMDC1 ZNF687 YME1L1 PPP6R3 CENPC GATC KRTAP4-2 PYURF GSTT2B ZNF253 SKP2 ORC1 NOP9 UBC GTF2F2 BET1 ZCCHC9 PSTK PPIA
ARF4 NOTCH2NLA MRPS30 DHX16 FTSJ3 EXOSC9 ELP2 NFRKB MDC1 NOM1 AK6 NUCB1 PTTG1 COA5 ASH2L RPL29 ACAD9 SEC61B RBM15 DDX52 YEATS2 NSMCE2 TIMCC CNOT9 RAD1
WARS2 OR4K1 CSH2 MLST8 MARK2 MRPS18C LRRC37A3 FBXO11 TADA1 MRPL51 POLG2 ATP5PD MRPL1 TAF1A SLC35B1 RBM18 XPOT CRK CTC1 ZNG1C PTPMT1 UBR5 GANAB GCN1 MRPL47
YAE1 WASHC3 RUMY2 UFL1 RMI2 PPME1 DPH6 CTNNA1 ATP5PO FECH STON1-GTF2A1L MZT1 PYM1 TAF1D H2BC3 LIG1 NOLC1 ALG12 CNN2 HNRNPA2B1 MRPL19 STUB1 DPY30 LIMS1 LAMTOR2
EXOC1 PPARGC1B ARGFX SLBP ZBTB17 ZNHIT1 MYADM UTP6 NDUFA3 RIF1 IBA57 ZNF816-ZNF321P EDC4 ACTR3 TRAF2 SPTLC2 PEX10 COQ3 FANCM CYFIP1 IL12RB2 TFDP1 ATG9A MEN1 RBM5
PI4KB EXOC8 XPR1 PSD4 MAPKAP1 SLC25A10 CIP2A DRG1 ICE2 OR4N2 C1QBP BCCIP COG8 PEX19 NDUFV2 CCNC OLFML3 NPIPA1 RANBP1 GSDMA UQCC1 RNF4 WDR83OS ASF1B FITM2
LIPT1 DGCR8 MRPL44 INTS12 UBXN4 LINC03124 ARMH3 GTF2H2 NSL1 LTBP3 PPP1CA POP4 DLG5 NDUFAB1 OGFOD1 HAUS2 TERF1 RXRA SMARCE1 EEF1B2 DHX29 MFN2 DYNLL1 TLK2 MAP2K7
PDE12 DOLPP1 TOMM70 GCSH FANCI NIPBL HMBS LSM10 MRPS17 TAF13 CSNK1A1 AMFR UNC50 ZNF468 KDSR SUDS3 TAF3 RMND1 MTRFR GOLGA6L6 THAP12 CAMLG IYD BSCL2 SUGT1
FH ZNHIT6 RAD51B OR4C6 DNTTIP2 CCT7 MALSU1 MAPK14 CENPX SMARCA5 ADAT3 GTF3C3 DPY19L2 KMT2B CHMP1A SPRING1 CUL3 SLC35G6 TTF1 RPUSD3 GATB DPM1 ZNF407 SPDYE1 PDCL3
KCTD10 ERCC4 NDUFC1 BRD2 AASDHPPT OR5K2 ELOF1 FANCG SPATA31A6 FANCC SINHCAF DHX30 TM7SF2 FANCL CENPL NOL11 YTHDF2 POTEG PRPF18 SLC7A8 ZNF236 DDX19B SMG7 TTC14 SRP19
SMARCA4 GOLGA6L1 FNBP4 VPS35 CBLN1 RNASEH2C MS4A5 SPDYE2 FASTKD4 CEP85 NDC1 NSFL1C TMED10 TRPM7 MTRNR2L8 ZNF254 STK11 RICTOR RFWD3 MYO1H USP10 USE1 DPF2 SLC25A19 SLC22A25
RNASEH2A DNLZ MAX GIT2 H2BC15 H2AZ1 LSM11 FRA10AC1 FANCD2 RHOQ IFT70A BPTF TOX4 PEX12 DTX2 SLC22A9 SRRD ZC3H4 CDK2 SMCHD1 DIMT1 POU5F1B PC PSAT1 ANKRD36
FAAP24 UXS1 ODR4 MED15 SIGLEC14 METAP1 MRPL42 GTPBP8 ITGB1 USP19 YBEY CEP192 NGRN FLVCR2 COA3 CFAP97 ATP2B1 DMAC1 NBPF3 NPM3 TUBB4A COX6B1 DHX38 BHMT2 DPM3
YTHDC1 UQCC2 ING3 RRP9 UBE2K LAMTOR4 PEX14 CBLL1 POTEH PRUNE1 SETD1B PDE4DIP ENO1 DDX19A MDH2 RRAGA NAF1 SLC9B1 TRIP12 ANKRD17 CCDC6 TUBA1A BLM LIN52 OXA1L
PIK3CA TMEM167A EIF4E2 MED25 TGFBR1 GOLGA8K BIRC6 SENP2 FANCA MCAT TMSB10 HMGA1 DPH1 VPS54 CCP110 SAP130 KHSRP NFU1 UROS CRB3 WBP4 SYNPO2L KCNA10 CRACD C3orf38
RAB18 PAGR1 CCDC12 SCRT1 ZNG1E CIT TAF5L TUBB8 FAM133B ZNF593 CERT1 CDK12 AAAS DPPA2 RHEB CHP1 RBM27 H2AC13 KRAS PEX11B MS4A8 TNS3 CFD TMEM41A MOGS
FSAF1 SCO2 MED27 HNRNPR CNOT10 MBD3L2 PFDN4 C1D RPL17-C18orf32 TSSK4 HSPA14 ARMC6 PEX5 PRRC2A H3-3A MPDU1 STRN NDUFAF6 TMEM41B MUS81 KRT10 HLA-C MEAF6 CEP152 LRRC37B
H2AC12 RIPK1 SCAF4 ATPAF2 ZFP69B EPN3 EGFR AFDN CPQ H2AC20 TCOF1 BRPF1 MTRNR2L1 ZNF442 PEX3 PPIH OGFR OR7G1 DNMT1 LEMD2 GOLGA8N DAZAP1 MANF DPPA3 HSP90B1
CTNND1 TDP2 HSP90AB1 PTAR1 DENND2C RPRD1B NAMPT MYB HAX1 VPS52 RMND5A ZBTB3 OTUD6B COG1 DLST CLCC1 DDX39B OR4A47 KEAP1 WDR24 PCNX3 OR8K1 GYS1 LOC7795 GRK2
PABIR1 DDA1 NUP50 OR8K5 CBX1 YLPM1 SSB C1QTNF4 MPHOSPH6 CHGA OR5B3 PPAN-P2RY11 NOS1AP ARID1A SLX4 CDC50A NPIPA5 KRT8 RBM23 NAA40 TOR2A DCTN1 KIF22 ATE1 TEPSIN
DDRGK1 TRIM49C TIMM22 EDAR GPR17 FAAP100 POM121 COX16 ABHD13 PEDS1-UBE2V1 FUS GOLGA6B OR1J1 UBE2T IPO5 TMEM215 TRA2B GAK GTF2F1 YWHAZ FGF10 PPY CDK13 RARRES2 TMEM82
H2BC10 SCGB2A1 DNAJB1 PRPF39 OR5AS1 CD5 PDS5B GAR1 XRCC1 TFG TUBA3D CCDC137 OR7A10 WDR1 DOCK6 RPL35A WBP1 GPR137 BCAN MOG SLC4A5 NAA30 CNOT4 FOXD4L6 TMED8
WBP1L TPP2
